Gene list: AD-34-TG29_10uM
Species: Homo sapiens
Database: Harmonizome dataset NIBR DRUG-seq U2OS MoA Box Gene Expression Profiles
Description: Dose=10uM, 3-(Indol-3-yl)propionic acid, beta-Amyloid (Abeta) Protein Neurotoxicity Inhibitors;Free Radical Scavengers targeting APP (Novartis, 3744)
Link: https://pubchem.ncbi.nlm.nih.gov/compound/3744
Set type: drug perturbation
Association: gene-drug perturbation associations by differential expression of gene following drug perturbation
Measurement: gene expression by RNA-seq

Increased expression (6):
CD63, RPL10A, RPS28, TMPRSS9, RPS16, RPS18

Decreased expression (3):
CS, ELAVL1, ATG16L1
